Organism: Mus musculus
Source: Enrichr library HDSigDB Mouse 2021
Set type: gene signatures collected for Huntington's disease research
Resource: https://www.hdinhd.org/

Genes (182):
Abca5, Abi1, Acadm, Acp1, Adam15, Add3, Adgrb2, Adgrl3, Aftph, Agfg1, Agrn, Ank2, Ank3, Anks1b, Anxa7, Ap2a1, Ap3s1, Apba2, Aplp2, Arhgap39, Arhgef40, Arhgef7, Asph, Atg13, Atp1b3,
Atxn2, Babam2, Bcas3, Bin1, Cacna1a, Cadm1, Cadps, Camk2g, Capzb, Carmil3, Cars2, Cd47, Cdc42bpa, Chd5, Chl1, Chpt1, Cirbp, Clta, Cltb, Csf1r, Csnk1d, Cutc, Dclk2, Dlg1, Dmac2,
Dock10, Dpf2, Dst, Dync1i2, Dyrk4, Efna3, Ehbp1, Epb41l3, Ethe1, Exoc7, Fam228a, Fez2, Fgfr1op2, Fggy, Fhl1, Flot2, Fmnl1, Fmnl2, Frmd4a, G3bp2, Gatad2a, Git1, Golga4, Gpatch4, Gpr85,
Grin1, Gsn, Hdac6, Hnrnpm, Iffo1, Ift22, Ift38, Inf2, Ints10, Kidins220, Kif1a, Kif2a, Klc1, Ktn1, Limch1, Lsm14b, Macrod1, Madd, Magi2, Map4, Map4k4, Mapt, Mark2, Mark3, Max,
Mbnl2, Meaf6, Mef2c, Meltf, Mff, Mfsd6, Mink1, Mmab, Mrpl55, Mxra7, Myef2l, Myo6, Ncam1, Ndrg2, Nf2, Nrcam, Ntpcr, Numa1, Oma1, Os9, Pacs2, Pacsin2, Palm, Pam, Parp6,
Pex19, Pex5, Pfkfb3, Picalm, Pin4, Pkp4, Pla2g6, Plcb2, Plekha5, Pls3, Ppp1r21, Ppp5c, Ppp6r2, Prmt2, Ptprd, Ptprf, Ptprm, Rab11fip3, Rap1gds1, Rbm3, Reep6, Rnf114, Rnf14, Rnh1, Rnps1,
Rpl10-ps3, Rpn2, Rps6kb2, Sbf1, Scarb1, Scin, Scrib, Sft2d1, Sgce, Sh3glb1, Sipa1l1, Smad2, Smarca4, Sorbs1, Spag9, Sptan1, St7, St7l, Stau1, Stx16, Stxbp1, Syne1, Tatdn1, Tjp1, Tmem129,
Tmem63b, Tpm3, Ubxn11, Zbtb8os, Zfas1, Zfyve19, Zfyve21

Gene set: Differentially Spliced Genes Between Autism Samples And Controls PMID21614001
Study: PMID:21614001
